# CPC006 SKLU1 6H-tpca-1-10.0

Organism: Homo sapiens
Source: Enrichr library LINCS L1000 Chem Pert
Set type: genes differentially expressed after treatment with a drug or compound
Resource: https://clue.io/

Up-regulated or higher (88):
- SLC29A1 (solute carrier family 29 member 1 (Augustine blood group))
- ALMS1 (ALMS1 centrosome and basal body associated protein)
- LHX1 (LIM homeobox 1)
- EPS8 (EGFR pathway substrate 8, signaling adaptor)
- RADX (RPA1 related single stranded DNA binding protein, X-linked)
- LIMCH1 (LIM and calponin homology domains 1)
- BUB1 (BUB1 mitotic checkpoint serine/threonine kinase)
- CMAS (cytidine monophosphate N-acetylneuraminic acid synthetase)
- NPM1 (nucleophosmin 1)
- VIPAS39 (VPS33B interacting protein, apical-basolateral polarity regulator, spe-39 homolog)
- CHD4 (chromodomain helicase DNA binding protein 4)
- RARB (retinoic acid receptor beta)
- ARPP19 (cAMP regulated phosphoprotein 19)
- TAF6 (TATA-box binding protein associated factor 6)
- NPAS2 (neuronal PAS domain protein 2)
- CYB561 (cytochrome b561)
- TBC1D1 (TBC1 domain family member 1)
- CDC14B (cell division cycle 14B)
- CLN3 (CLN3 lysosomal/endosomal transmembrane protein, battenin)
- MBNL1 (muscleblind like splicing regulator 1)
- GATA1 (GATA binding protein 1)
- TGM2 (transglutaminase 2)
- NR2F6 (nuclear receptor subfamily 2 group F member 6)
- IGFBP1 (insulin like growth factor binding protein 1)
- MAP4K5 (mitogen-activated protein kinase kinase kinase kinase 5)
- PTPRJ (protein tyrosine phosphatase receptor type J)
- FERMT2 (FERM domain containing kindlin 2)
- ITFG2 (integrin alpha FG-GAP repeat containing 2)
- PMP22 (peripheral myelin protein 22)
- MAU2 (MAU2 sister chromatid cohesion factor)
- IL22RA1 (interleukin 22 receptor subunit alpha 1)
- INPP5D (inositol polyphosphate-5-phosphatase D)
- PNLIPRP2 (pancreatic lipase related protein 2 (gene/pseudogene))
- ABHD6 (abhydrolase domain containing 6, acylglycerol lipase)
- IBTK (inhibitor of Bruton tyrosine kinase)
- ARHGAP28 (Rho GTPase activating protein 28)
- PNOC (prepronociceptin)
- ENPP1 (ectonucleotide pyrophosphatase/phosphodiesterase 1)
- TSEN2 (tRNA splicing endonuclease subunit 2)
- IGHM (immunoglobulin heavy constant mu)
- FGA (fibrinogen alpha chain)
- TRIM13 (tripartite motif containing 13)
- EHD2 (EH domain containing 2)
- HUS1 (HUS1 checkpoint clamp component)
- FRMPD1 (FERM and PDZ domain containing 1)
- ITGA8 (integrin subunit alpha 8)
- BIRC3 (baculoviral IAP repeat containing 3)
- DNAI2 (dynein axonemal intermediate chain 2)
- HBB (hemoglobin subunit beta)
- NRP1 (neuropilin 1)
- KATNA1 (katanin catalytic subunit A1)
- PRKAG2 (protein kinase AMP-activated non-catalytic subunit gamma 2)
- BLTP2 (bridge-like lipid transfer protein family member 2)
- IL27RA (interleukin 27 receptor subunit alpha)
- NPBWR2 (neuropeptides B and W receptor 2)
- GUCY1B1 (guanylate cyclase 1 soluble subunit beta 1)
- TAOK2 (TAO kinase 2)
- FAM234B (family with sequence similarity 234 member B)
- FZD9 (frizzled class receptor 9)
- ADD3 (adducin 3)
- PMPCA (peptidase, mitochondrial processing subunit alpha)
- HUNK (hormonally up-regulated Neu-associated kinase)
- C5 (complement C5)
- SLC30A10 (solute carrier family 30 member 10)
- PDE4DIP (phosphodiesterase 4D interacting protein)
- C6orf15 (chromosome 6 open reading frame 15)
- MLNR (motilin receptor)
- SLC38A6 (solute carrier family 38 member 6)
- ITCH (itchy E3 ubiquitin protein ligase)
- PLSCR2 (phospholipid scramblase 2)
- ADRA1A (adrenoceptor alpha 1A)
- SYNRG (synergin gamma)
- BTN3A2 (butyrophilin subfamily 3 member A2)
- COCH (cochlin)
- NR0B2 (nuclear receptor subfamily 0 group B member 2)
- CLEC7A (C-type lectin domain containing 7A)
- EIF5A (eukaryotic translation initiation factor 5A)
- NPAS1 (neuronal PAS domain protein 1)
- GAL (galanin and GMAP prepropeptide)
- ITGB3 (integrin subunit beta 3)
- DPT (dermatopontin)
- DENND2D (DENN domain containing 2D)
- ARHGAP33 (Rho GTPase activating protein 33)
- RAB11FIP2 (RAB11 family interacting protein 2)
- ST3GAL6 (ST3 beta-galactoside alpha-2,3-sialyltransferase 6)
- RNASEH2A (ribonuclease H2 subunit A)
- MAPRE3 (microtubule associated protein RP/EB family member 3)
- APEH (acylaminoacyl-peptide hydrolase)

Down-regulated or lower (72):
ZNF79 CEBPE BZW1 ZNF787 H1-1 TEDAR C11orf71 ZNHIT6 IDH1 ATXN10 BCAT1 MTERF3 CD84 CLEC1B SYK CLEC2B CARMIL1 AIF1 DSC3 CD6 ALG6 PFKL MELK ALDH9A1 CEP85
ZNF83 AURKA ARRB2 ZMIZ1 ZNF821 NPHS2 CCDC59 ATP6V1D HCG4 CAPN1 KIAA0753 ARID5B BEND5 HOMER2 ALDH6A1 ATXN2L FXYD5 CIB2 DEXI APOE EDNRA MLN IFT122 ATP2A3 ZNHIT2
AOX1 FZD7 CD93 FKBP14 PTPN1 ZNHIT3 CERS4 ZNF862 ALDH3B1 NREP SCP2 ARPC4 BSPRY CLPP ETHE1 ALDOA AMDHD2 ABHD5 KCNMA1 ZNF783 PIK3C3 CCNF
